BRD-K25876174
Homo sapiens, Harmonizome dataset LINCS L1000 CMAP Chemical Perturbation Consensus Signatures

Set type: small molecule perturbation
Association: gene-small molecule associations by differential expression of gene following small molecule perturbation
Measurement: gene expression by L1000 assay

Increased expression (113):
- TARBP1 (tRNA guanosine 2 -O-methyltransferase TARBP1)
- H2BC12 (H2B clustered histone 12)
- AP5Z1 (adaptor related protein complex 5 subunit zeta 1)
- PANK4 (pantothenate kinase 4 (inactive))
- SKIC2 (SKI2 subunit of superkiller complex)
- SOD3 (superoxide dismutase 3)
- ZMIZ2 (zinc finger MIZ-type containing 2)
- DXO (decapping exoribonuclease)
- DHX16 (DEAH-box helicase 16)
- CELP (carboxyl ester lipase pseudogene)
- DDX43 (DEAD-box helicase 43)
- VWA1 (von Willebrand factor A domain containing 1)
- POLE (DNA polymerase epsilon, catalytic subunit)
- NEK3 (NIMA related kinase 3)
- GHRHR (growth hormone releasing hormone receptor)
- GPATCH3 (G-patch domain containing 3)
- KIF14 (kinesin family member 14)
- CTRC (chymotrypsin C)
- PTP4A3 (protein tyrosine phosphatase 4A3)
- SOX13 (SRY-box transcription factor 13)
- FRS2 (fibroblast growth factor receptor substrate 2)
- FKBPL (FKBP prolyl isomerase like)
- FGF18 (fibroblast growth factor 18)
- TEX11 (testis expressed 11)
- GTSE1 (G2 and S-phase expressed 1)
- C1QTNF1 (C1q and TNF related 1)
- NQO2 (N-ribosyldihydronicotinamide:quinone dehydrogenase 2)
- MICALL2 (MICAL like 2)
- PTCH2 (patched 2)
- SLCO4A1 (solute carrier organic anion transporter family member 4A1)
- PPP1R1A (protein phosphatase 1 regulatory inhibitor subunit 1A)
- ACTR5 (actin related protein 5)
- NPHS1 (NPHS1 adhesion molecule, nephrin)
- ANGPTL2 (angiopoietin like 2)
- GCDH (glutaryl-CoA dehydrogenase)
- PPT2 (palmitoyl-protein thioesterase 2)
- CROCCP3 (CROCC pseudogene 3)
- IDH3B (isocitrate dehydrogenase (NAD(+)) 3 non-catalytic subunit beta)
- FAM110D (family with sequence similarity 110 member D)
- NCDN (neurochondrin)
- CDC25B (cell division cycle 25B)
- INTS15 (integrator complex subunit 15)
- MVB12B (multivesicular body subunit 12B)
- CDH16 (cadherin 16)
- MUTYH (mutY DNA glycosylase)
- COL9A3 (collagen type IX alpha 3 chain)
- INTS1 (integrator complex subunit 1)
- HTR6 (5-hydroxytryptamine receptor 6)
- GNMT (glycine N-methyltransferase)
- PLEKHA4 (pleckstrin homology domain containing A4)
- NAGLU (N-acetyl-alpha-glucosaminidase)
- GABRB2 (gamma-aminobutyric acid type A receptor subunit beta2)
- RCC1L (RCC1 like)
- HGFAC (HGF activator)
- CFAP410 (cilia and flagella associated protein 410)
- SLC22A1 (solute carrier family 22 member 1)
- SOCS3 (suppressor of cytokine signaling 3)
- ACKR1 (atypical chemokine receptor 1 (Duffy blood group))
- ST18 (ST18 C2H2C-type zinc finger transcription factor)
- MDC1 (mediator of DNA damage checkpoint 1)
- PRL (prolactin)
- RPS4Y1 (ribosomal protein S4 Y-linked 1)
- EIF2B3 (eukaryotic translation initiation factor 2B subunit gamma)
- SOX14 (SRY-box transcription factor 14)
- MOGS (mannosyl-oligosaccharide glucosidase)
- NFATC2IP (nuclear factor of activated T cells 2 interacting protein)
- LUC7L (LUC7 like)
- CDKN2A (cyclin dependent kinase inhibitor 2A)
- SOX9 (SRY-box transcription factor 9)
- KRABD4 (KRAB domain containing 4)
- NRSN2 (neurensin 2)
- SUPT3H (SPT3 homolog, SAGA and STAGA complex component)
- RPRD2 (regulation of nuclear pre-mRNA domain containing 2)
- CCR7 (C-C motif chemokine receptor 7)
- B3GAT3 (beta-1,3-glucuronyltransferase 3)
- TNFRSF14 (TNF receptor superfamily member 14)
- MC3R (melanocortin 3 receptor)
- COL18A1 (collagen type XVIII alpha 1 chain)
- VAX2 (ventral anterior homeobox 2)
- CETP (cholesteryl ester transfer protein)
- GNA12 (G protein subunit alpha 12)
- IGF2BP1 (insulin like growth factor 2 mRNA binding protein 1)
- ITIH5 (inter-alpha-trypsin inhibitor heavy chain 5)
- BFSP1 (beaded filament structural protein 1)
- CCDC57 (coiled-coil domain containing 57)
- ALDH4A1 (aldehyde dehydrogenase 4 family member A1)
- VARS1 (valyl-tRNA synthetase 1)
- FRS3 (fibroblast growth factor receptor substrate 3)
- IGFALS (insulin like growth factor binding protein acid labile subunit)
- VEGFB (vascular endothelial growth factor B)
- ZBTB48 (zinc finger and BTB domain containing 48)
- POLR3C (RNA polymerase III subunit C)
- SLC1A6 (solute carrier family 1 member 6)
- H2AC6 (H2A clustered histone 6)
- POMT1 (protein O-mannosyltransferase 1)
- TCF25 (TCF25 ribosome quality control complex subunit)
- ZNF12 (zinc finger protein 12)
- LRIT1 (leucine rich repeat, Ig-like and transmembrane domains 1)
- LLPH (LLP homolog, long-term synaptic facilitation factor)
- RELN (reelin)
- FBXO42 (F-box protein 42)
- CDC45 (cell division cycle 45)
- ZNF235 (zinc finger protein 235)
- TAPBP (TAP binding protein)
- TBXAS1 (thromboxane A synthase 1)
- INTS9 (integrator complex subunit 9)
- CPED1 (cadherin like and PC-esterase domain containing 1)
- COBLL1 (cordon-bleu WH2 repeat protein like 1)
- LGR5 (leucine rich repeat containing G protein-coupled receptor 5)
- SPRY1 (sprouty RTK signaling antagonist 1)
- NXN (nucleoredoxin)
- HSD17B8 (hydroxysteroid 17-beta dehydrogenase 8)
- ASMTL (acetylserotonin O-methyltransferase like)

Decreased expression (110):
P4HA2, IREB2, MAML3, SLC35G2, ERG28, SLC18A2, NFATC3, MSMO1, TFCP2L1, ALS2CL, TAS2R14, XIC, RNF185, ERCC4, CYP4B1, MT2A, EPOR, DUOX1, KRTAP5-8, CRYBG2, TSHZ2, CSNK1E, PDIA6, TLR4, KIF5A,
NIPAL2, YWHAQ, DHCR24, DNAH2, GFM1, IRF6, SQLE, RNASE2, C1orf56, DHCR7, MARCKS, NEBL, ZNF23, PCDHGB5, DBH, CADPS, FDPS, RHO, POU4F2, MFSD6, FAAP24, TP53I3, ALCAM, NSDHL, SCD,
KRT83, IDI1, KIR3DL1, INSIG1, TSPO2, GSTA1, AKT3, NECTIN1, GATC, MAP3K9, ELANE, RAB27B, SRD5A1, GSTA4, PREP, B3GAT1, ICAM1, NPTN, FEM1B, MAPRE2, FAM174B, RAB11A, ADAM17, ZCCHC4, MS4A1,
SFTPD, CCNP, VPS26C, AQP4, TPT1, GPR87, UBE3C, CASR, S100A14, KIR2DL1, PSKH1, TXNL1, ALDH5A1, FAM3C, TAAR2, RGS13, DSCR4, OR12D3, PCDHGB6, RNASEL, PHOX2B, SERPINB3, SLC9A5, ADCY7, EPB41L5,
ATP5F1A, RIOK3, SLC17A5, LAPTM4A, NHERF4, EIPR1, RNF167, OTUB2, PDCD1LG2, ZNF835
